# Sonidegib_NCI-H23

Organism: Homo sapiens
Source: Harmonizome dataset Tahoe Therapeutics Tahoe 100M Perturbation Atlas
Set type: drug perturbation
Association: gene-drug perturbation associations by differential expression of gene following drug perturbation
Measurement: gene expression by RNA-seq

Sonidegib perturbation in NCI-H23 cell line (Tahoe Therapeutics)

Increased expression (100):
HSP90AB1, RAD51B, ITPR2, PDE4D, GRAMD1B, IMMP2L, AKAP12, YBX3, PRELID2, TPM3, ATXN1, EEF2, EXOC4, HNRNPA2B1, ERRFI1, TANC2, WWOX, CSDE1, EEF1A1, ERC1, ADAR, MYH9, RERE, USP34, MDGA2,
ANKRD36, PDE10A, HNRNPU, DNAJC5, MACF1, EIF2AK2, HSP90AA1, THSD4, RPL3, SNRNP200, AFF3, PRKDC, TPI1, PHF20, DST, PRKCE, SYNE2, HNRNPA3, CTTN, AGAP1, PLEC, CSGALNACT1, DENND5B, IGF1R, NPM1,
DSPP, KCNMA1, ANO6, AEBP2, SMYD3, UBR5, MCL1, SHANK2, GBE1, TBC1D5, BABAM2, DOCK5, EML4, BNIP3L, XPO1, SMAD3, PTK2, PPP6R3, SRSF1, CEP250, YAP1, ENO1, SLC2A3, LRPPRC, AHNAK,
KRT18, TAS2R14, SPTBN1, HNRNPA1, ERO1A, SDK1, BBX, TRIO, UBE2H, MED13L, RPS3, PPFIBP1, ZBTB20, HSPA8, RBM39, ATP11A, SET, FAM168A, ZCCHC7, MBD5, FMNL2, LDHA, PHF21A, KTN1, DYNC1H1

Decreased expression (100):
- TFPI2 (tissue factor pathway inhibitor 2)
- RPL35A (ribosomal protein L35a)
- TMSB10 (thymosin beta 10)
- EGR1 (early growth response 1)
- HSPA5 (heat shock protein family A (Hsp70) member 5)
- RPLP1 (ribosomal protein lateral stalk subunit P1)
- RAB7A (RAB7A, member RAS oncogene family)
- KPNA4 (karyopherin subunit alpha 4)
- EIF1 (eukaryotic translation initiation factor 1)
- RPS8 (ribosomal protein S8)
- FTL (ferritin light chain)
- SMURF2 (SMAD specific E3 ubiquitin protein ligase 2)
- TXNRD1 (thioredoxin reductase 1)
- RPL12 (ribosomal protein L12)
- SRGAP1 (SLIT-ROBO Rho GTPase activating protein 1)
- RPS27 (ribosomal protein S27)
- KPNB1 (karyopherin subunit beta 1)
- RPS19 (ribosomal protein S19)
- RPS21 (ribosomal protein S21)
- VIM (vimentin)
- RPL37A (ribosomal protein L37a)
- ACTG1 (actin gamma 1)
- GAPDH (glyceraldehyde-3-phosphate dehydrogenase)
- EXT1 (exostosin glycosyltransferase 1)
- RPL23 (ribosomal protein L23)
- PTMA (prothymosin alpha)
- ELL2 (elongation factor for RNA polymerase II 2)
- RTN4 (reticulon 4)
- TPT1 (tumor protein, translationally-controlled 1)
- RPL9 (ribosomal protein L9)
- MYL12B (myosin light chain 12B)
- RPL34 (ribosomal protein L34)
- RPS6 (ribosomal protein S6)
- RPL26 (ribosomal protein L26)
- RPS29 (ribosomal protein S29)
- RPL31 (ribosomal protein L31)
- WSB1 (WD repeat and SOCS box containing 1)
- GOLGA4 (golgin A4)
- HMGA1 (high mobility group AT-hook 1)
- MT2A (metallothionein 2A)
- TMEM41B (transmembrane protein 41B)
- SPRED2 (sprouty related EVH1 domain containing 2)
- GFPT1 (glutamine--fructose-6-phosphate transaminase 1)
- PHLDB2 (pleckstrin homology like domain family B member 2)
- IGF2 (insulin like growth factor 2)
- MYL12A (myosin light chain 12A)
- RPL36 (ribosomal protein L36)
- RPLP0 (ribosomal protein lateral stalk subunit P0)
- ATF6 (activating transcription factor 6)
- NABP1 (nucleic acid binding protein 1)
- RPS14 (ribosomal protein S14)
- RPS15 (ribosomal protein S15)
- PPDPF (pancreatic progenitor cell differentiation and proliferation factor)
- STC1 (stanniocalcin 1)
- MAP1LC3B (microtubule associated protein 1 light chain 3 beta)
- RPS27A (ribosomal protein S27a)
- RPS24 (ribosomal protein S24)
- POTEF (POTE ankyrin domain family member F)
- VDAC1 (voltage dependent anion channel 1)
- LMAN1 (lectin, mannose binding 1)
- TAX1BP1 (Tax1 binding protein 1)
- CDK17 (cyclin dependent kinase 17)
- LOC102724023 (glutamine amidotransferase class 1 domain containing 3B)
- RPL38 (ribosomal protein L38)
- RPS20 (ribosomal protein S20)
- EIF2S2 (eukaryotic translation initiation factor 2 subunit beta)
- RPL36A (ribosomal protein L36a)
- SETX (senataxin)
- ARPC2 (actin related protein 2/3 complex subunit 2)
- S100A6 (S100 calcium binding protein A6)
- CRK (CRK proto-oncogene, adaptor protein)
- HLA-B (major histocompatibility complex, class I, B)
- KLF7 (KLF transcription factor 7)
- RABGEF1 (RAB guanine nucleotide exchange factor 1)
- RPL13A (ribosomal protein L13a)
- GNB1 (G protein subunit beta 1)
- RPS25 (ribosomal protein S25)
- RPL17-C18orf32 (RPL17-C18orf32 readthrough)
- MARCHF4 (membrane associated ring-CH-type finger 4)
- PHLDA1 (pleckstrin homology like domain family A member 1)
- FHL2 (four and a half LIM domains 2)
- CD44 (CD44 molecule (IN blood group))
- ATP5F1B (ATP synthase F1 subunit beta)
- AKIRIN1 (akirin 1)
- ATXN2 (ataxin 2)
- RECQL (RecQ like helicase)
- CAPZA1 (capping actin protein of muscle Z-line subunit alpha 1)
- SPAG9 (sperm associated antigen 9)
- ATP5F1E (ATP synthase F1 subunit epsilon)
- RPLP2 (ribosomal protein lateral stalk subunit P2)
- ANXA5 (annexin A5)
- DUSP6 (dual specificity phosphatase 6)
- DCBLD2 (discoidin, CUB and LCCL domain containing 2)
- ERLEC1 (endoplasmic reticulum lectin 1)
- KLF6 (KLF transcription factor 6)
- RPS23 (ribosomal protein S23)
- RPL30 (ribosomal protein L30)
- RBM25 (RNA binding motif protein 25)
- RPL35 (ribosomal protein L35)
- FBXO11 (F-box protein 11)
